Tinidazole
Homo sapiens, Enrichr library LINCS L1000 Chem Pert Consensus Sigs

Set type: genes differentially expressed after treatment with a drug or compound
Resource: https://maayanlab.cloud/sigcom-lincs/#/Download

Up-regulated or higher (244):
AADAC, ABHD6, ACAA2, ACAD8, ACOT7, ADGRL2, ADH5, AEBP1, AK4, ALCAM, ALDH1A3, ALOX15B, ANGPTL4, ANK2, ANXA1, ARG2, ARMCX2, ATP6V1D, AZGP1, C1QTNF3, CADM1, CALB2, CARMIL1, CAVIN3, CD36,
CDC20, CDK14, CEBPD, CEP55, CES2, CHRDL1, CILP, COL10A1, COL4A6, COPS7A, COQ8A, CORO1A, COX6B1, COX7A2, COX7B, CPOX, CRABP2, CSAD, CSTA, CXCL1, CXCL13, CYB5R2, CYP4B1, DHCR24, DHRS2,
DLK1, DNA2, DPYD, DPYSL2, DPYSL3, DUOX1, DUT, DYNLL1, DYNLT3, EAF2, EBP, EGFL6, EIF1AY, ELF2, ELMO1, ENPEP, EPN2, ERH, ESR1, FABP5, FABP7, FASTKD3, FASTKD5, FBLN5, FBN1,
FGF13, FGFBP1, FKBP1A, FRZB, FSD1, FXYD3, FZD7, GABRP, GAL, GALNT11, GAS7, GINS1, GINS4, GPR37, GPX3, GREB1, GRK5, GSTA1, GSTP1, HELLS, HERC5, HLA-DQA1, HOXC6, HSD17B6, HTATIP2,
IFI16, IFI27, IFI44, IFIT1, IGF1, IGFBP5, IKZF1, INPP5F, IRS2, ISG15, ISL1, ISOC1, ITIH5, KDM5D, KIF20A, KLK10, KLK11, KLK7, KLK8, KRT13, KRT15, KRT19, KRT6A, KRT7, LBH,
LCP1, LIN28A, LMO4, LSM5, MAB21L1, MAGEA11, MAGEA12, MAGEA4, MARCKS, MBOAT2, MCOLN1, MEIS1, MEOX2, MFAP4, MGP, MGST2, MGST3, MREG, MRPS16, MSLN, MSMB, MUC16, MX1, NCAPG, NDN,
NDUFA3, NDUFB1, NEFH, NINL, NPTX2, NUDT11, OAT, OAZ2, ORC6, OXTR, PAK1, PAQR4, PARP2, PBX1, PCSK5, PDIA3, PDIA4, PDLIM3, PDZD2, PEG3, PEPD, PLAC8, PLSCR3, PNMA1, POLR2I,
POLR3G, PPP2R1B, PRDX2, PTGIS, RBP1, RDH11, RET, RMI1, RMND5A, RPS4Y1, RRAD, S100A14, SCEL, SCG2, SELENOW, SERPINB2, SERPINB3, SERPINB5, SERPINE2, SFRP1, SKP2, SLC16A1, SLC33A1, SLC5A6, SLC6A15,
SMAP1, SMCO4, SNRPB2, SNX7, SORD, SOX11, SPINK5, SPOCK1, SPON1, SPRY4, SPTSSA, SRPX, SRPX2, SSR3, SSR4, ST6GALNAC5, SYCP2, SYT1, TAGLN, TARP, TFAP2C, TFPI2, THBS4, TMEM158, TMEM258,
TMPRSS11E, TMX4, TRIB2, TRMT2B, TSPYL5, TUBA1A, TUBB2A, TUBB6, UQCR11, VASH2, VPS4B, WDTC1, ZDHHC11, ZIC3, ZNF165, ZNF264, ZNF302, ZNF532, ZNF652

Down-regulated or lower (244):
ABCC3, ACSL5, ACTN1, ADAMTS1, AGR2, AGRN, AGT, AGTR1, AKAP9, ALOX5AP, AMIGO2, ANKMY2, AP2B1, APOL1, AQP1, ARAF, AREG, ARID5B, ASNS, ASPH, ATF3, ATP9A, BCAS1, C1QB, C3AR1,
CA2, CALCOCO2, CALM3, CAP2, CASP7, CBLB, CCL2, CCL4, CCNB1, CD14, CD163, CD320, CD69, CDK6, CFTR, CLC, CLIC3, CLTC, CLU, COG2, COL11A1, COL3A1, COL5A1, CSGALNACT1, CTNND1,
CTPS1, CUX1, CXCL9, CYFIP2, DAB2, DACH1, DCX, DDIT4, DLD, DLX2, DLX5, DNM1L, DNM3, DSP, DUSP2, EIF3H, ENC1, EPS8, ETNPPL, F13A1, FAM107A, FCER1G, FCGBP, FOXC1, FOXG1,
FTH1, FXYD2, GFAP, GGA1, GJA1, GNG11, GPER1, GPM6A, GPRC5B, GPX2, GRAMD2B, GRB14, GRB7, GSDMB, GSTZ1, HBB, HEPH, HMOX1, HUWE1, ID4, IER5, IFRD1, IGFBP1, IGLL1, IKBKB,
INHBB, IPO13, IQCK, ITGA6, ITGB4, JMJD6, KCNJ2, KIF13B, KLF2, KLF5, KLRK1, KRT20, LAMB1, LCN2, LGALS4, LGR5, LHFPL2, LIMCH1, LRP4, LTBP3, LYZ, MAMLD1, MATN2, MED13, MET,
MIOS, MMP12, MMP7, MXRA7, MYLIP, NARF, NBPF10, NCALD, NCDN, NEBL, NEDD9, NINJ1, NR4A1, NR4A3, NRGN, NSA2, NUSAP1, P2RX4, PDE1A, PDE4D, PDGFD, PDGFRA, PDPK1, PDZD8, PF4,
PFKFB3, PGGHG, PHLDA1, PHLDA2, PI4KA, PIGR, PKM, PLEKHB1, PLP2, PLPP3, PLPPR1, PMP22, POSTN, PPARG, PPP1R16B, PRF1, PRKCQ, PRPF3, PRR16, PSMD2, PTGDS, PTPRD, PUF60, RABGAP1, RAI14,
RBM5, RCAN2, REEP1, REEP5, RGS1, RHBDF2, RNF43, RPF1, RUBCN, S100A10, S100A8, S100A9, S100P, SAP30BP, SCRG1, SDC4, SEMA3C, SERPINB1, SERPINI1, SF3A1, SGK1, SH3BGR, SIK1, SLC12A2, SLC1A5,
SLC38A1, SLC3A1, SLC7A1, SLC7A11, SLC7A5, SMAGP, SMC1A, SNCAIP, SNX11, SNX13, SOX9, SPAG9, SPATA20, SPRY1, SRC, SRGN, STUB1, STXBP1, SULT1C2, SUPT3H, TES, TFRC, TGFB1, THRA, TJP1,
TMEM184B, TNF, TNIK, TOX3, TPST2, TRAF5, TRAPPC6A, TSC2, TSC22D3, TTC3, TXNIP, UTP14A, UTP18, VNN1, VSIG4, WDR6, YME1L1, YTHDF1, ZIC1
